Organism: Homo sapiens
Source: Enrichr library RNAseq Automatic GEO Signatures Human
Set type: genes differentially expressed between conditions of a GEO RNA-seq study

Up-regulated or higher (250):
DUSP1, U2AF1, RELL1, TAGLN2, ETF1, ADNP2, SLC31A2, NUP153, RNF168, ITPKB, CYTH3, RFX2, FTLP8, HIF1A, ZBTB2, ERVK3-1, NFKBID, TNF, ZFP36, SIRT1, VPS37A, NAMPT, CPEB4, NFKBIA, IFFO2,
CSRNP1, CEP68, ANKRD30BL, SOBP, HHEX, ABHD17A, DDX19B, DUSP2, RARA, PLAUR, DLX2, HAT1, UBE2Z, RGS17P1, CBX4, HIPK1, RNF126, XBP1, PURB, SIAH2, C16orf54, BCLAF1, TRGC1, TARS3, NAB1,
TGIF1, GABARAPL1, DYNC1LI1, BZW1P2, ATXN1L, JMJD6, PPTC7, TNFSF9, MTMR7, GBP2, JMJD1C, SRSF4, FASTKD5, PPP1R15B, WDR43, RIPK1, ATF4, LY6G5B, NXT1, MXD1, TNFAIP3, SMIM3, CDKN2D, DYNLT4, NFE2L2,
SUCNR1, HMGXB4, DEPP1, RPGR, LYN, ADO, ZC3H12A, PRDM1, CTC-441N14.4, RPL35AP31, SNX9, OSR2, ARL5B, FAM53C, TREM1, MCL1, PIM2, PDE4D, RPS27P16, MTURN, ANKLE2, FILIP1L, COQ10B, TICAM1, TGFBR3,
MAFG, JUN, EFEMP2, KLF9, TRGC2, HNRNPDL, SYS1, RP11-737O24.3, SMAP2, SDE2, SOCS3, TRGJ1, BRD2, P2RY11, IER2, ATG4D, KLF4, ZEB2, CDK9, PTPRE, GTF2B, SYNCRIP, TP53INP2, PTGER4, ANKRD28,
LPIN2, ERF, EIF4A1, ZBTB11, RASSF2, CCNL1, PIM3, DDX24, DAPP1, PER2, EGR2, DLEU1, MAP3K8, IPMK, PPP1R15A, CCL3, LIMA1, DNAJC2, PLK3, RELB, GPATCH11, PGCKA1, YPEL5, PMAIP1, RP4-730K3.3,
SKIL, BTG2, DUSP5, RP11-44D5.1, UBALD1, MTMR14, CYTH1, PHF1, NR4A2, PSMD11, ING2, ZPR1, ETF1P2, ETS2, NCBP2AS2, YRDC, ANTXR2, IL1RAP, GNL3, JUNB, EGR1, SMPD2, GRPEL1, FOSB, CRLF1,
AP5B1, MOB3C, NGDN, C2CD2L, MYADM, ANXA1, NAP1L4P1, RBBP6, TCF7, KLF2, WDR1, TPT1P10, EIF5, PELI1, ARPC5L, TIPARP, DUSP10, NIP7, SNX32, VMP1, ZNF267, GPR183, MAFF, NCOA7, TGIF2-RAB5IF,
ADAMTSL4, SERPINE1, CLK1, ADAM17, EGR3, SLC25A32, TSC22D3, CCL2, FOSL1, DDX3X, CD69, RAB11FIP1, ARF4, KLF10, RC3H1, ARL4A, IRS2, KBTBD2, RASSF5, EPB41L3, JUND, CLEC7A, TRGJP, PTGER2, MIDN,
RP11-16E23.4, HECA, RNF19A, KLF6, B3GNT5, FOS, FCAR, DDX21, LTV1, SRF, GZF1, BTG3, KDM3A, TPM4, BIN3, CXCL8, PTAFR, SERTAD3, SRSF5, AKIRIN1, SMARCA2, METTL15P1, TRGJ2, CCNL2, PHLDA1

Down-regulated or lower (249):
ABC14-864958H18.2, ABCC6P1, AC013429.5, AC104651.3, AKT3, AL672296.1, ALDH1A3, ALG6, AMPD3, ANKZF1, AP000347.4, ARHGAP19-SLIT1, ARRDC3, ASB13, ASS1P7, ASXL3, ATPSCKMT, B3GNT8, B4GALNT3, BATF2, BCDIN3D, BCRP3, BNIP3P41, BTG1, C10orf105,
CARD8, CBR3, CBR4, CCDC136, CCM2, CD180, CD1D, CD300LF, CD33, CDC14A, CDH23, CDPF1, CEACAM1, CEP164, CEPT1, CLDN18, CLDN20, CLHC1, CNPY4, COL9A3, COQ8B, CP, CR1L, CTD-2224J9.8, CTD-3093B17.2,
CYP4F3, DAAM2, DBIL5P2, DBT, DDIT4, DENND2D, DHRS7B, DHRS9, DNASE1, DOCK8-AS1, DUSP6, DUX4, DZIP1L, EEF1DP7, EFCAB13, ENDOU, ERI2, EXTL1, FAM168A, FAM20A, FBXW8, FCAMR, FCGR1BP, FCRL1, FGR,
FILIP1, FNDC5, FNTB, FPGT, FRA10AC1, GABRR3, GALK2, GHRL, GIMAP6, GJB7, GOLGA5P1, GPR135, GPR141, GTF2IP12, GTSE1, H2AC7, H2BC17, H2BC3, H2BC8, H3C11, H3C12, H4C11, H4C13, H4C2, H4C4,
HERC2P2, HMGCL, HNRNPLL, HOMEZ, ICE2, ID2, IL16, IL7R, INMT, IRF1, KBTBD3, KCTD12, KCTD18, KCTD9P1, KIAA1755, KY, LCAT, LGALS9C, LRRC37A17P, LRRC37A4P, LRRC74A, LRTOMT, LSR, LYPD8, LYPLAL1,
MINPP1, MLYCD, MTCO2P11, MYLIP, NAALADL2, NAGK, NAPEPLD, NFE2, NLRC4, NME8, NOTCH2NLA, OR52M2P, OXSM, PAFAH2, PCSK2, PCYOX1L, PIANP, PIK3CG, PLB1, PNLDC1, PNPLA3, POLR1HASP, PPFIA4, PPP1R10, PPP1R3B,
PPP1R3E, PRMT7, PURA, PUS10, QRICH2, RAD52, RCBTB2, RCSD1, RFESD, RGS17, RMI1, RP11-343H5.4, RP11-705C15.2, RP11-75A9.3, RP4-576H24.2, RP4-576H24.4, RPL23AP7, RPL23AP82, RPL3P1, RPL7L1P3, RPS20P31, RUNDC3B, S100PBP, SACK1A, SACK1D,
SCRN1, SDSL, SEC14L2, SEMA4C, SH3BP5L, SHOC1, SIGLEC12, SIGLEC16, SIGLEC17P, SIGLEC7, SIRPD, SLA, SLC13A4, SLC15A2, SLC16A4, SLC29A3, SLX4IP, SMIM35, SMUG1, SNX18, SPATA8, SPATA9, SPHK1, ST6GAL1, STARD5,
SUPT20H, TAS2R3, TAS2R4, TBCK, TBL2, TENT5A, THEMIS2, TIA1, TIAM2, TK2, TMEM79, TRMT13, TRMT1L, TTC13, TTC23, TTLL4, TUT1, USP40, WDR27, WEE2, ZBED11, ZBTB10, ZC3H6, ZFP62, ZFP90,
ZKSCAN3, ZKSCAN8P1, ZNF138, ZNF175, ZNF248, ZNF252P, ZNF397, ZNF431, ZNF546, ZNF585A, ZNF585B, ZNF594, ZNF605, ZNF606, ZNF671, ZNF672, ZNF692, ZNF70, ZNF76, ZNF780A, ZNF780B, ZNF790, ZNF862, ZSCAN23

Gene list: Pore Disrupts Organisation Neutrophil-Like GSE115632 1
Study: GSE115632
